# EBNA1BP2

Organism: Homo sapiens
Source: Harmonizome dataset LINCS L1000 CMAP CRISPR Knockout Consensus Signatures
Set type: gene perturbation
Association: gene-gene associations by differential expression of gene A following perturbation of gene B
Measurement: gene expression by L1000 assay

EBNA1 binding protein 2.  (NCBI Entrez Gene Database, 10969)

Increased expression (250):
DNAJA3, ACKR3, MAP7, BEX1, RPS4Y1, SLC26A2, TLE4, PLA2G2A, SNHG14, DLK1, DAPK1, PHACTR2, LYN, MTUS1, FNDC3B, TIMM22, CD200, SELENOP, CADM1, GCH1, ADAM28, CA2, SRSF5, PLOD2, CXCR4,
BEX3, AKR1B10, CDC20, SCG5, EEF1A2, MTA1, CXCL11, GSTA1, MEN1, ENPP1, REEP1, MSX1, BCHE, GPC3, PEG3, MB, MS4A6A, MFAP5, MBL2, ADM, SLC16A1, CD164, IFRD2, ALDH1A1, APOA1,
IQGAP2, MS4A4A, NNT, ALB, SOX11, TMEM14A, TAGLN, AKR1C3, ASPN, PROM1, KLHL41, ACTA1, CPVL, MEG3, MN1, FZD6, S100A8, ACADVL, RNF130, MSL1, GPX3, VLDLR, KLF9, MYOT, ARID4A,
MAN2A1, HSD17B2, APOA2, GBP1, ELP1, LGALS3BP, MYO6, AP1S2, PIEZO2, BBX, CD163, CXCL9, MTMR11, CCL8, CSDE1, PNMA2, NRCAM, LXN, TYMS, TNNC1, U2AF1, PLN, FABP4, MEIS2, CRABP1,
APOC3, MTDH, MPPED2, ANKRD10, NPY, ASPH, H1-10, BTBD3, SLC39A14, FGF9, SELENOT, RAB27A, CA3, ARMCX1, IDO1, NANOG, RAPSN, RPS6KA5, NDUFC1, ZNF512B, NDUFB4, TFDP1, DENND5A, MERTK, PJA2,
ZBTB38, PDLIM5, PRMT2, TNNT1, GAMT, REV3L, NFATC1, MGP, CD14, FOSB, SREBF1, CERT1, VSIG4, CSRP3, PLP1, FAM162A, VOPP1, PAX6, WSB1, GUSBP3, TNNI1, INSM1, GAS1, FAM120A, ATP1A2,
APOB, CP, MPDZ, GPR37, P2RX4, BMP2, COLEC12, DST, ABCB1, SNTB1, COL4A5, IMPA2, SOX17, SPIN1, ABCA8, PLIN4, TRPC1, RAD23A, CPE, CEACAM1, ADH1B, SRSF1, FBXO21, SLC18A1, GATM,
TTN, KHDRBS3, TMEM260, FGL2, CSF3R, GPR88, WDR7, TRAM1, NFKBIA, VCAM1, TIA1, ABAT, ARFIP2, PKP2, TOR1A, CCNG1, COX7C, SLC37A4, SLC2A10, MYH10, PRDX2, CHMP2B, DPYSL3, F3, CDA,
CAND2, ARGLU1, MYL2, PNISR, TSC22D2, KRT8, COX17, PRR7, SLC14A1, BCL2, CNOT7, MARCHF3, ADAM10, TSPYL4, MYH2, ACTB, ABCA1, CD69, PDGFA, KCNN2, MATN2, TIMP3, NUCKS1, ST3GAL6, CD1D,
TNNI2, USP22, GNA13, SACS, MYBPC2, SLN, UGT2A3, TFF1, TNFAIP6, ADAMDEC1, ERAP2, ZNF587, SCAMP1, PLXNC1, ZNF706, CKM, MRPS28, PIN1, GINS1, DHRS2, PIGP, COX6A2, SCGB2A1, TCEAL2, SNCA

Decreased expression (248):
GPRC5A, TFPI2, CYP4B1, CYP1B1, XIC, PTGES, EBNA1BP2, JCHAIN, HOPX, AQP3, NIBAN1, MX1, NFATC3, LCN2, CD52, LGALS3, MAOA, KLK11, DEFB1, NUSAP1, KCNJ16, SORD, CEMIP, PTGDS, MCUR1,
IFIT1, ISG15, KRT13, NPRL2, SSBP2, GNG11, STC1, MME, SERTAD2, IFI44, S100A11, HERC6, RAMP1, CXCL2, IGLL1, PDZK1IP1, CXCL8, PI3, CSTA, DAXX, OLFM4, ELF3, HTRA1, TUBB6, NT5E,
SPINK5, ALDH5A1, CXCL1, NELL2, PPP3CA, AQP9, LAMP3, CETN2, BBOX1, LRRN3, CLIC3, KRT15, IGFBP4, TACSTD2, TRAPPC2, ALOX5, SMYD2, RAB13, RAB9A, FABP5, THY1, NRIP3, MYO1B, KRT1, IL17RB,
EMP1, CRYM, HSPA1A, IFI27, RHCG, BIRC3, CTSK, TRAPPC3, WFDC1, MALL, PLBD1, CAST, HLA-DQA1, NEFH, KRT5, CCL17, SCEL, CAV2, NUDT4, FKBP9, SYBU, BUD31, CCL22, RASGRP1, PNOC,
PHF20, HK2, GGCT, MSMB, RPA2, PAMR1, GALC, SLC27A3, RUNX3, RGS10, TRIM8, CHN1, IER5, IFITM1, PDGFRA, MAMLD1, CST6, ACKR1, IFIT2, RCBTB2, RRM2, COL6A3, SPR, ODC1, MAGEB2,
ZNF239, JPT1, TGM2, SLC17A7, HLA-DRA, PDGFC, NLRP2, SCUBE2, CTBP2, ACTA2, OFD1, DDAH1, ZNF185, KRT14, CNOT4, PAPSS2, APOD, POLR1D, TNS1, WFDC2, OSBPL3, PTPN4, TOB1, CDCA4, LTBP2,
FOXJ3, EIF2AK2, SLC34A2, CXCL5, ASS1, SERPINH1, SF3A2, CIAO3, RFTN1, TRIM29, CYP51A1, SNAP25, KLK10, TMEM243, TGFBI, KLRB1, TCIM, CEP57, IL1R1, PRPF4, ATF7IP, RASL11B, PITX3, TWF1, PUDP,
STEAP1, ID4, AKAP12, PLAAT4, TSPAN1, C2CD2, COG2, CCND2, SEMA5A, RBM3, CRYBG1, PKP1, ACP5, CCL5, FAM50B, IRF7, TACC2, CPOX, CENPU, GPR137B, RAB11FIP2, EGFL6, MET, GLB1L2, LBH,
NFE2L2, ZFP36L1, FOLR1, ELK3, TCL1A, DPEP1, FGFR3, MRE11, SLC1A1, LY75, TPSAB1, IFIT3, UTP11, TAPBP, MIOS, CD79A, CTSW, DEGS1, DLG5, ARL4A, PLPPR1, PEA15, ADIRF, CD27, COXFA4,
NCKAP1, MID1, ORC5, HERC5, CLDN8, ATOX1, HSPA4, BTG3, TM9SF3, RAP2C, PERP, IL7R, MAGEA3, IGFBP2, C1orf174, SRD5A1, MT1X, PHTF2, ENTPD1, FTO, DRG1, PIK3CA, CMPK1

Link: https://ncbi.nlm.nih.gov/gene/10969
